Increased resistance to toxin in HAP-1, alpha-Amanitin 1.5 µM
Homo sapiens, BioGRID ORCS

A genome-wide CRISPR/Cas9 knockout screen was carried out in the haploid cell line HAP1 to identify genes required for alpha-Amantin (AMA)-induced cell death.

Cells: HAP-1 (Chronic Myelogenous Leukemia Cell Line)
Setup: Toxin Exposure, 7 Days, alpha-Amanitin 1.5 µM
Phenotype: response to toxin
Library: Brunello (human) (CRISPRn, knockout, Cas9)
Format: Pool, positive selection
Genes scored: 19110
Analysis: MaGeCK
Hit criterion: Score.1 (Log2FC) > 1.0 AND Score.2 (p-Value) < 0.05
Study: Wang B (2023), PMID 37193694

Hits (541):
TAF4, SLC46A3, MGAT1, SPPL3, WDR81, RPS24, PSENEN, WASHC4, STT3B, XPO1, COMMD7, ECD, CFAP52, WASHC3, PER3, PIANP, COMMD3, CCDC85A, SNRPA1, SPDYE2B, CLMN, BUB1, ZNF280B, SRRT, MTBP,
PKM, COX4I1, INTS11, GUCY1B1, INTS10, DENND10, WDR91, WASHC2C, WDR18, FAM209B, CHST7, RALGAPB, PPP3CA, RMC1, FBXW10B, H2AC14, TOMM70, RAB1A, TIGD5, CS, SLITRK3, KIAA1958, INSYN2B, RPRD1B, RPN2,
ITGB3, FOXL1, MED28, ZNF267, SSC5D, MAD2L1BP, CCL17, SPN, LAMTOR2, TADA2B, NOA1, OR2T5, TP53BP1, TRIR, MIOS, NUDT12, SMDT1, TNXB, NDUFA2, FOXP1, LACTB, CTDNEP1, DNAJB11, ZNF619, GLG1,
GPR68, GOLGA8O, MIER3, ATXN7, FAM32A, TBC1D24, RAB3B, FAM151B, CTRB1, TKTL2, CLINT1, TTF1, AKR1C3, EFHC1, CAPN12, ZNF134, KRT17, ALX4, CA5A, MRPL40, SPDYE6, VAC14, XPNPEP3, ZNF85, SYNCRIP,
SMOX, GPR15LG, CHAC1, TMEM160, INPP5D, MSL2, PRMT2, ZC2HC1B, PRG4, INTS2, NFE2L3, DEGS2, RNF138, PDZD7, ARHGAP42, SARS2, MUC13, FAM180B, EPC2, COMMD1, B3GALNT1, PPP1R35, TTLL7, SMARCA5, ABCD4,
ASPG, C19orf47, KLHL23, UVSSA, IZUMO1, LPCAT2, SLC16A6, ETFDH, SLC26A1, GALK2, PITX1, PRPS1, BAX, NELFCD, MTRNR2L10, EVL, MAGI3, CMC4, VPS37B, TMEM64, OR6C76, MGAM, RBM27, MTRF1L, COL23A1,
TERF1, PURB, MTMR6, CLNS1A, ELAVL1, ARSI, TUSC1, SLC9A9, CYBB, UCN2, SMIM18, HOMER1, PSMB9, PMAIP1, ABI2, ZNF655, UCN, BRME1, LARP1, PRMT7, MRPS18B, CALML3, NEK6, RBFOX2, CASP6,
PGAM5, PDP1, C17orf58, PUSL1, ZNF618, OSBPL5, SHROOM3, TCTN3, CHST6, CCL27, ANKRD28, RYR2, STON1, FGFR1, ZNF43, F2, COMMD5, C1orf122, TMEM255B, DEF6, FURIN, NF2, HNRNPCL4, FILIP1, CDCP1,
TMLHE, TMEM35A, TUBB4B, RGS18, KLRC3, RIC8B, PRRT1, ANKHD1-EIF4EBP3, MMACHC, NPY1R, S100A14, ZBED6, GABPB2, ALG10, NNAT, ZNF697, MARCKSL1, HIF3A, RPS6KA5, CHMP1B, CAPN3, BPTF, RPS6KA2, CCDC14, BRPF3,
SAC3D1, ORAI1, PDHX, GALP, PPP1R9B, BCL2, NHERF2, OR8B3, CCDC74A, FABP1, GTF2IRD2B, DTWD1, ZNF584, MYO5A, GGA2, ERP44, TAP2, DLG5, STT3A, FZD4, YPEL4, RCN2, C10orf90, BORCS8, TENT5D,
TMEM208, U2AF2, CRTC1, SIGLEC6, DDN, STARD5, VHL, MEX3A, DNAH17, BSN, SLC16A2, RPGR, ZNF853, CELF2, UGT1A10, PDCD5, MRM1, SPIN1, SSH1, ZNF83, SLC46A2, RAB27B, MMGT1, UPF1, COMMD3-BMI1,
TADA2A, HRNR, TOM1L2, HOPX, NEURL4, GDF11, UNKL, ZBTB17, CXCL12, S100P, WNT5B, RAD23A, UBN1, KAT8, ENPP5, TIGD3, ZNF518B, POU6F1, LRBA, DYSF, AK4, MAFK, MPV17L2, PRKCQ, RAMP2,
SHANK3, NUTM2B, SPMIP1, DCBLD2, TGFA, METTL22, NIPAL1, RABL3, RBM15, LCP2, NHSL2, DAAM1, HSPB1, FAM114A1, EIF2AK4, ZDHHC5, C14orf119, NOSIP, PRAG1, VPS4A, EHMT1, TXNRD3, CEP20, TFDP3, KLK15,
PRAMEF9, CD300A, WARS1, SULT1A2, LPL, CD80, TIPE1, ZNF750, TFR2, CDH22, KNOP1, PKNOX2, CAV3, NPTXR, GPAT4, ZNF507, JAKMIP1, MOXD1, ARHGEF10L, APOA4, XCR1, ST8SIA2, TRIM23, ZNF717, DMRTC2,
CRYBA4, WRAP73, CCZ1, JMJD7-PLA2G4B, COMMD10, VMO1, RGL4, OR1D5, KLF7, NUP62CL, SLC30A3, SCGB1C1, NDUFS6, GCM2, CACUL1, RELB, AHCYL2, CCL18, OR5AP2, CADPS, MAPK10, MAGEL2, OR11H12, PRAMEF20, PARP4,
C22orf15, CHRNA3, BTLA, ITM2A, OR1L4, BLK, SLC38A12, CASP2, SCRN2, CDK16, HSPB2, KRTAP5-10, ICOS, ACVR2A, NEK8, LAD1, NRIP1, KCNF1, KIRREL2, NPB, KLK10, SLC10A4, NLGN4Y, TRIM10, NCR1,
SLC25A13, GNS, ATP1A2, UBE4A, ORAI3, KHDC1, SIGLEC10-AS1, OR4F3, UCP3, DDX60L, CCDC146, NTN1, WDR6, PLAC8L1, ZNF865, MPST, HOXA6, ZSCAN32, TTR, KANK3, FAM120B, SPATA18, TM4SF4, LIN7B, MCM3AP,
ERG28, PPIL6, FIG4, DNASE1L2, C1orf162, IFT46, BPGM, NT5DC3, DDAH2, PKMYT1, DRC2, OPRM1, RPS6KB2, PRSS41, CELA2A, LCE1B, MINAR2, NRGN, SNX12, SUOX, HDAC11, TRMT1, KRABD4, DCAF4L2, CLEC1A,
CXCL6, KRT78, EPB41L2, CIAO2A, PAFAH2, NKX2-3, CACNB4, FIMP1, CDH15, NR1H4, TMEM63A, DNMT3A, TMC6, GLTP, ZNF398, HP1BP3, ZPBP, FBXL4, LINC02907, VENTX, SYNPO2, DHRS7C, FSHB, ZNF774, G6PC1,
KIR3DL3, S1PR3, TP53, ANKRD52, AKR1E2, GLCCI1, DUSP2, ECHDC2, MAGEB2, TSPAN7, IRAK1, RBM3, RHOF, TFAP2B, FAM120AOS, ITGB3BP, PIGV, AMBN, TCF12, OR51F2, TTC9C, METTL9, UPP1, OR51I1, LRP1,
NUMBL, SGSH, FICD, TOR3A, NTN3, CLDN14, RASSF4, ZFP92, MAPK1, KASH5, CELSR2, FGFR3, SLC30A6, C6orf62, MAFB, SLC27A4, VWF, PIEZO2, SMIM10, FAM174C, INSM1, HEBP1, IFITM2, TRIM2, ERC1,
KRTAP15-1, PIGO, OR51E1, ST6GALNAC4, DRC5, LINC02881, POU4F1, NFASC, DKKL1, DNAH14, C3AR1, ZNRF3, PDE8B, PINX1, ZNF771, ONECUT3
